MED1_OE_GDS4846_11_human_LNCaP prostate cancer cell
Homo sapiens, Harmonizome dataset GEO Signatures of Differentially Expressed Genes for Gene Perturbations

Study: GDS4846
Link: http://www.ncbi.nlm.nih.gov/geo/query/acc.cgi?acc=GDS4846
Set type: gene perturbation
Association: gene-gene associations by differential expression of gene A following perturbation of gene B
Measurement: gene expression by microarray

Increased expression (210):
LRRC37A4P, PIK3C2G, PAEP, C3orf36, SOX5P1, TSPAN12, MYO19, DDR1, ZIC4, ARL17A, TH, KLKB1, LINC00563, GLYAT, ZBTB11, UBE3C, ANKHD1, SPP1, GOLGB1, GSG1, KLHL9, BID, NDUFAF5, EFR3A, BABAM2,
FABP3, PLA2G1B, HOXA2, TSR1, NUDT15, SALL1, TTC28, LSM5, ZNF443, IFI27, RAC3, HPSE2, ANXA3, RBM14, TRAF3, CXCR1, SPICE1, NRAP, KDM2A, IL18R1, IFIT1, MS4A6A, NAGA, ZNF107, TNFRSF17,
PCLAF, SERF2, SRSF4, SMIM8, PFDN6, GPR18, CYP11B2, FGF14, CELA2B, XYLT1, IQGAP2, DEK, ZNF355P, SCTR, DHRS12, KRT19, GET1, DPYD, PDYN, CST6, IFNA17, RAMP3, RERGL, LINC00474, BST2,
MYOZ3, CLEC5A, RPL30, SYNGR4, ANXA2P3, MYL5, PROZ, PSMB9, RIGI, KCNV1, HEATR3, CBR3, IL12RB2, GOLGA6A, RPL18, GRK3, KIR3DL3, PCNP, GSDMD, LOC100127972, CLIP1, NXF3, ATXN7, SPEN, FTO,
TAX1BP1, OXSR1, SAMD9, MGST2, BTBD7, ANXA10, EPOR, MYBL2, BMP5, SLC44A1, TBX3, FAM135A, SCN7A, PRKD1, IFNA7, PPP1R14D, KDELR3, APPL2, MCAM, TRIM22, PACC1, POLA1, CCNJ, GRK6, HIPK2,
MICALL1, IFIT2, SLC16A4, AMZ2, GNAT3, SNTB1, SNX4, SSX2IP, CCL7, CD164, BORA, ME2, HSPA14, OAS1, CORO7, GFI1B, CFI, OMG, MOCS1, CXCL11, ART3, CADM3-AS1, TLL1, TPK1, PASK,
MRPL46, BRCC3, MYLK3, RGR, ADGRV1, FAM86B1, MAP3K3, C5AR1, RCC1L, NFX1, GPR65, RGS13, DKK2, SF3B5, IGSF1, RPL11, APOF, RALYL, APOC4, STS, ADA2, CST7, MAPK13, ISOC1, CYP26A1,
CPNE1, USP16, KIAA0408, DLK1, ELOVL6, ANP32B, ERBB4, CELF1, RPL7A, TTTY15, ATP1A1, CALM1, ADIPOR1, ATG16L1, SSR1, MCL1, ADCY6, SLC17A1, RLF, FMO3, PAK1, S100A6, TBP, TIMP4, NIPSNAP2,
GAPDH, CHCHD3, A1CF, CELA3A, CBX1, PLSCR4, HIF1A, KDM1A, PDE6H, HLA-B

Decreased expression (270):
PROP1, PAM, TMPRSS11E, SOX13, GPR39, LRP1B, SPON2, PPDPF, NECAB3, FGF7, BTG1, GP5, LITAF, H2BC11, KPNB1, CA2, MEIS2, MSH4, THBD, ZNF587, SASH1, HTN3, LMNB1, MAP7D1, MAP1LC3C,
RS1, ZNF749, DRD1, DDX10, SMR3B, ANP32A, IL12B, F11R, KIAA0087, PGR, GLRX5, VTN, BAALC, TMPRSS11D, RAB38, CST2, FANCC, TEX12, EXOSC4, IL16, TARP, APBB1, DVL2, GDF2, RFC2,
SDR39U1, CALY, LYN, FKBP14, CSTF1, DDX46, MAGEB1, SYTL2, COL19A1, OGN, CEP162, CAMSAP2, ITIH5, PFN1, THAP12, SSB, BCL7A, FGF21, FICD, NSMF, OLR1, PLAG1, TSEN34, NUP37, OBSL1,
F9, NOVA1, CSDE1, DLD, CRLF2, CLCA3P, PDZK1, GOSR1, CYP46A1, SLC17A6, GABARAPL3, TM4SF20, PYCARD, PHC2, SCNN1B, C1QB, PEF1, AICDA, ZFAND3, TAF13, CES2, PAMR1, QPCT, SI, ZNF79,
ANKS1B, ANKRD36BP2, TUBA4A, DIRAS2, ATP6V0A4, BTBD18, SLC6A16, NUP107, ACTR6, MME, LMBR1L, ADRA1B, SYCE1L, ESS2, H3C3, MATN4, TBC1D9, UBE2B, DPY19L2P2, GPRC5C, HLA-DOB, ANAPC1, GLT8D2, AIPL1, PCSK1,
P2RX3, HOXB8, FOXL2, DNAJB12, ANXA9, PSMA1, DUS2, PAPSS1, CHGB, NSUN7, GNGT1, IDS, DCUN1D2, XRCC5, SARS2, CLCNKB, GOLGA8A, GAS2, CHRM2, PDE6C, GRM7, KLHL29, NUP153, NES, TRDV3,
PCSK1N, SLCO1B1, SACM1L, BTF3P11, ADCY10, GREB1L, CYP4A11, TRIM58, HSPB2, CCN6, PDC, UBL4A, RPLP0, TRIP11, SOD1, RPP40, UBXN4, PSMB6, RPA4, PTTG2, CSAD, MYBPC2, CCDC7, MIA2, ZNF471,
TMPRSS3, HOXD11, S100G, NALF1, TRPC1, PNO1, CAMK1D, GZMB, SMAP1, TGFB1I1, MKS1, TCF21, ARHGAP24, OR1D2, SELENOT, URB1, FBXW4P1, IFRD2, TRANK1, GABRD, CADPS, NDUFS7, PIN4, C7, SCEL,
CTBP1, ASPM, EIF3K, SCN9A, KRTAP1-3, CHRNG, ALDH8A1, WNT8B, EBNA1BP2, ATP5PO, ATP1B4, HTR5A, EGFL6, IFNA1, HCP5, ZNF43, PRKD2, WIPF2, ITCH, LMX1B, STAP1, GOLGA3, TULP2, DRAM1, MYL9,
GAB1, AGBL3, OR7A10, SLC9D1, SCUBE2, PABPC1, NFE2, MYO1D, PSMD13, MMADHC, OR2B2, CNOT4, SNRPB, SWAP70, PFN2, SLFN12, CEP70, LECT2, PCDHGA9, NPAS1, KCTD13, NEK9, PRR14, LY6G5C, CPN2,
SFTPA2, CCDC144A, CLDN1, SMURF2, FXYD7, RPL31, PSMB3, MMP28, ABI3BP, FGF3, CDC123, CXCR2, SCN1A, PRKCH, SND1-IT1, GRPR, FBLN5, SLC5A4, MYCT1, MOAP1
